Organism: Homo sapiens
Source: Harmonizome dataset Tahoe Therapeutics Tahoe 100M Perturbation Atlas
Set type: drug perturbation
Association: gene-drug perturbation associations by differential expression of gene following drug perturbation
Measurement: gene expression by RNA-seq

Increased expression (100):
NAMPT PTGS2 MYH9 HIF1A AHR OGA TXNIP NPM1 PLOD2 TPR PRRC2C ABCA1 SMAD3 CD109 APLP2 GPCPD1 SMOX HNRNPU SPTBN1 ETNK1 ZC3H11A ITGA2 RUNX2 FNDC3B PPP1R15A
CXCL8 SOD2 EREG CANX RNF145 TM9SF3 SEC23A AFDN CRIM1 B4GALT5 VEGFA MCTP2 IL6ST RICTOR ARRDC3 PELO FAM13A YME1L1 MKI67 CAB39 BHLHE40 PRPF8 FNBP1 UBR5 CTNNB1
HUWE1 TENT2 SUCO CENPF ARHGEF12 DDIT4 ATP2B1 COPA ACTN4 HSP90AB1 LAMC1 KMT2E RAB8B ZNF292 ATP2B4 NEK7 HELZ NUP58 SUPT5H EGLN1 DUSP5 PSME4 PRKAR1A RAD21 CTNND1
RB1CC1 HNRNPA1 CDC73 ANLN EYA1 ADD3 FLNA CLTC PTPN12 DST FBXL5 TPM3 MAP4K4 NRP1 CREBRF MIS18BP1 ZNRF1 PELI1 MAP3K9 KDM3A OSMR HNRNPA2B1 EMSY TFG RBM39

Decreased expression (100):
GAPDH NRG1 PTMA FTL TMSB10 TPT1 HLA-B HSP90B1 RPL35A RPS6 IFI27 SQSTM1 ACTG1 HSP90AA1 MT2A RPL31 RPL37A INTS6 RPS8 HSPA5 HMGA2 RPL9 B2M VIM RPL37
RPL38 RPS29 S100A6 RPLP1 CYP1B1 ENO2 KCNMA1 RPS24 RPL23 S100A10 RPL34 IER3 RPS25 RPS23 RPS21 RPS11 RPS27A POTEF RPS16 P4HB ZFP36L1 RPLP2 ENO1 EIF1 RACK1
RPL26 ZC3HAV1 RPS19 WSB1 CTSD IFI6 RPL28 S100A9 LRRC23 HLA-A RPS27 RPS3 EFNA5 GNAS RPL11 SOX4 RPS5 RPL8 RPS12 TM4SF1 EGR1 RPLP0 FTH1 RAB7A RPL12
RPS13 RPS14 CHCHD2 ZBTB20 MRPS6 RPS15 LOC102724023 SLC35F3 SLC38A2 PALLD EIF5B PLCB1 SLC25A37 UQCRB ASPH NDRG1 RPS17 NALF1 LY6E RPL36A BPTF IMMP2L ANKHD1 LGALS1 IGFBP3

Gene list: Carbamazepine_SW 900
Carbamazepine perturbation in SW 900 cell line (Tahoe Therapeutics)
